Organism: Rattus norvegicus
Source: Enrichr library Drug Perturbations from GEO
Set type: genes differentially expressed after treatment with a drug or compound
Resource: http://www.ncbi.nlm.nih.gov/geo/

Up-regulated or higher (280):
Aasdhppt, Abtb1, Acta1, Ada, Adgra1, Adgre1, Adnp2, Adra1d, Alas2, Alox15, Aloxe3, Anxa4, Apoc1, Aptx, Arl15, Arl2, Armc1, Armcx5, Arpc4, Arrb1, Arsb, Atxn1, Bag4, Bglap, Bhlhe22,
Bhlhe40, Brinp1, C3, Cacng3, Calb1, Camk1g, Caprin2, Catsperz, Cbln2, Ccdc81, Ccl27, Ccnq, Ccser2, Cd37, Cdc25b, Cfap184, Chrm3, Chsy3, Cib2, Cmc1, Cntn4, Cog7, Commd6, Cox6a2, Crh,
Crhbp, Ctu2, Cyp26a1, Dact2, Dapk3, Dck, Dguok, Dmac1, Dock7, Dph5, Dtwd2, Dync2h1, Epdr1, Esd, Etl4, Exo5, Exoc8, Extl3, Fbxo22, Fdxacb1, Fmnl1, Fosb, Frg1, Gadd45g, Galk2,
Galnt18, Gfra2, Gpr83, Grem1, Grin2b, Grm7, Gskip, Gstcd, Gtf2a2, Hacd2, Heatr5a, Hebp1, Hint3, Hivep2, Hsd17b4, Hspa4, Ikbip, Impa2, Inip, Inpp5d, Isg20l2, Jkamp, Kcnab3, Kcnc2, Kcnh1,
Kcnip3, Kcnk4, Kcns1, Kcns3, Klf5, Klf6, Larp6, Leo1, Lgi1, Lin7a, Lmbr1, Lmtk2, C8h11orf87, Hbbl1, C18h5orf63, Msh6, Abcc9, LOC100361360, LOC100362920, LOC100365221, LOC100365462, LOC100366002, LOC100911349, LOC100911596, LOC100912041,
LOC100912205, LOC100912383, Hba-a3, LOC501038, Kiaa0232, Nom1, Hbb-bt, Tmem215, LOC691692, Lpl, Lrrc24, Lrrc8b, Lsm8, Lypla1, Lyrm1, Lysmd2, Mal2, Malsu1, Man1a1, Mapk10, Mapk11, Mapk6, Mbd6, Mcts1, Med26,
Med8, Mettl22, Mex3b, Mmaa, Mnat1, Mphosph6, Mrpl19, Mrpl44, Msra, Mtmr11, Nip7, Nipsnap3b, Nlk, Nln, Nme7, Nmnat1, Nrbf2, Nxpe3, Olr59, Opn3, Otub1, Pabir1, Pafah1b2, Papolb, Pcdh20,
Pex11b, Pfdn4, Phospho2, Pik3r1, Pip4p2, Plaat1, Pld3, Poglut3, Polr3k, Prkacb, Prkca, Prkcd, Prmt8, Prox1, Prrc1, Psrc1, Ptgfrn, Ptpn3, Ptprj, Pvalb, Qpctl, Ramac, Ramp3, Rapgef5, Rasd1,
Rasl10a, Ratnp-3b, Rbm11, Rell1, Rfk, Rfxap, Nlkl1, Smim26, Rims3, Rmnd5b, Rnd1, Rnf111, Rpa3, Rpusd1, Rragd, Rrp7a, Rundc3b, S100a9, Sbno1, Scn2b, Sco1, Sdhaf3, Seh1l, Senp2, Serf1,
Sertm1, Sf3b6, Sgcb, Sgip1, Sgpp1, Sidt1, Slc16a6, Slc26a8, Slc30a5, Slitrk1, Smad3, Snrpd3, Spats2l, Srp9, Srr, St8sia3, Stim2, Tatdn3, Tdg, Tefm, Terf2ip, Tex10, Tgfbi, Thap7, Tle1,
Tmem126a, Tmem192, Tmem33, Tmem39a, Tmem65, Tomm5, Trpc3, Trpc4, Trpc6, Trub1, Tsc22d2, Tshz3, Fam98b, Ttc19, Ttc8, Uba5, Ube2e1, Ube2j1, Ufm1, Vip, Wnt4, Xk, Xpr1, Yars2, Zcchc8,
Zfp180, Zfp61, Zfyve9, Zmym4, Znhit3

Down-regulated or lower (320):
Penk, Ogn, LOC100364295, Ephb1, Ptn, Arhgdib, Jhy, Reck, Dgkb, Lrrc15, Cyb5r2, Gnai2, Luc7l2, Srek1, Pik3r6, Mfrp, Qki, Nmb, Cyp4f6, Sla, Arhgap5, Zcchc7, Snhg11, Capg, Ddah1,
Vat1, Ccl19, Rhod, Gramd1c, Grm2, Nr4a1, Nat8f5, Sparc, Pcp4l1, Nt5dc1, Col9a2, Pcdh7, Erbin, Ttyh1, Fam151a, Spock2, Plekhg3, Limk1, Hspg2, Foxp4, Atf5, Aadat, Acadsb, Smc5, Nt5c3b,
Sh3bgrl, Tspan18, Dlgap4, Elmod2, Bcl11b, Cemip2, Taf15, Nlgn2, Ptgis, Sostdc1, Sult1a1, Fmo1, Abcb1a, Tp53bp2, Mtcl2, Cyp4f4, Gas2l1, Paqr9, Dnaja3, LOC100361467, Igfbp2, Fzd2, Dmpk, Ier3, Tpcn1,
Dek, Pcp4, Six3, Tpr, Mat1a, Epha2, Alb, Pgpep1, Nupr1, Wbp4, Tnfrsf11a, Nectin1, Ptprz1, Nt5dc2, Tmx3, Klf4, Fam227a, Il33, Zfp788, Amigo2, Thrsp, LOC100912727, Prpf40a, Akap9, Slc7a11,
Col1a2, Plcxd3, Ttr, Pnpla1, Nfic, Fkbp9, Sarnp, Cyb561a3, Adra2c, Gpm6a, Ptpro, Mis18a, Nufip2, Taok1, Th, Yes1, Nat8b, Prss23, Lgals1, Gpbp1, Acsf2, Ddx11, Plekhh1, Dnajb6, Folh1,
LOC102555503, Slc13a3, Ptgds, Drd1, Slc39a5, Abcb1b, Cyp26b1, Bmp4, Caskin2, Aldh1a2, Pnn, Scaf1, Ktn1, Arc, Plat, Snrpb2, mt-Co1, Aass, Irf7, Adora2a, Cnih2, Pcm1, LOC100912806, Alcam, Nit2,
Zdhhc20, Gng7, Rps2, Pik3c2a, Tgfbr2, Sox10, Rnf6, Gal, Selenbp1, Lhfpl3, Ncan, S100a5, Zeb1, Tmbim1, Ano3, Cntln, Rb1cc1, Avp, Itgb4, Ston2, Oxt, Ca6, Dab2, Enpp2, Phkb,
Eomes, Ganab, Pou2f2, Zfp638, Zfp189, Tpsab1, Cdca8, Lrrc10b, Slc4a2, LOC100360174, Slc13a4, Npr1, Frzb, Tac1, Pbx3, Cpn1, Top1, Arl13b, Drd2, Gsk3a, Nexn, Fabp7, Chi3l1, Kif1c, RT1-N1,
RT1-Da, Mzt2, Rab3il1, Kcnn1, Trio, Peds1, Itgam, Cd74, Usp33, Klhl9, Thoc1, Slc6a20a, Trh, Junb, Syngap1, Rapgef4, Casp6, Zfp386, Prp2l1, Timp3, Foxo4, Cd48, Lap3, Fa2h, Slc5a5,
Comp, Spp1, Calb2, Htr2c, Col3a1, Doc2g, Cdhr1, Ptk2b, Slf2, F5, Zfp182, Stab1, Faap100, Gpd1, LOC687994, Jakmip2, Nos3, Krcc1, Tgfa, Pggt1b, Rasgrp3, Zbtb6, Mdk, Ccdc30, Mospd2,
LOC100912093, Trpm7, Cacng8, Ube3al1, Klk6, Stard5, Acat1, Gtsf1l, Taf1, Snx1, Cldn2, Bnc2, Pnisr, Cep83, Ier2, Per1, Clk1, Pou2f1, Micu3, Net1, Leng8, Sapcd1, Ppp1r9b, Slco1a5, Nfkbia,
Tmem270, Aebp1, Rock2, Pde1b, Apc, RGD1308143, Ermn, Scgb1c1, Cd2ap, Zc3h7b, Kctd17, Nkain2, Prpf39, Axin2, Gigyf1, Tut4, Prom1, Map3k7cl, Ccn2, Slc28a2, Idi1, Gpatch4, Map2, Dpf1, Orc4,
Fmod, Avil, Atxn2l, Anp32a, Serpini1, Abi3bp, Kif5b, Septin7, Ccdc125, LOC100912086, Csdc2, Esrp1, Mcm6, Htra1, Aqp1, Kiaa0586, Gba2, Unc13c, Pcf11, RT1-CE16

Gene list: deltamethrin 40585 rat GSE7955 sample 3420
Study: GSE7955
